diazoxide-1368
Homo sapiens, Harmonizome dataset CMAP Signatures of Differentially Expressed Genes for Small Molecules

Set type: small molecule perturbation
Association: gene-small molecule associations by differential expression of gene following small molecule perturbation
Measurement: gene expression by microarray

Increased expression (99):
ABHD2, AGRN, AIRIM, ALG13, AP3D1, APAF1, ARFRP1, ARR3, ASMTL, ATG12, ATG13, ATXN2, AVL9, CALM1, CC2D1A, CCPG1, CDK6, CEP152, CEP170, CERT1, CPED1, CRAT, DAZAP2, DCAF8, DDX17,
DTNA, DVL3, EIF4G3, ELMO2, ELOB, FASTK, FGL2, FLI1, FPR2, FUT7, GFOD2, GPSM3, GSK3A, GSTZ1, HEATR3, ID2, ITM2B, KRT18, LANCL1, LILRB2, LIMD1, LOC202181, MACO1, MADCAM1, MAPKBP1,
MAST2, MGAM, MIS18BP1, MOB3B, MRPS12, MYL10, MYO1C, NADK, NCR2, NELL2, NFAT5, NVL, PAQR6, PLEK2, PNPLA4, POM121L2, PRIM2, PRKAR2A, PRMT2IP, PTX3, PUS7L, R3HDM1, RBFOX2, RGS1, RHOD,
RHPN1-AS1, SEC14L1, SENP3, SLC6A4, SSH3, ST14, STAG3, SUGP1, SULT1B1, TCAF1, TMBIM1, TMEM127, TMSB4Y, TMT1A, TRA, TRPV5, TVP23B, VPS26C, WWC1, XYLT1, ZNF337, ZNF747, ZNF783, ZSWIM8

Decreased expression (99):
- AATF (apoptosis antagonizing transcription factor)
- ABHD3 (abhydrolase domain containing 3, phospholipase)
- ACO1 (aconitase 1)
- ACOT13 (acyl-CoA thioesterase 13)
- ACOT8 (acyl-CoA thioesterase 8)
- ACTMAP (actin maturation protease)
- ACVR2A (activin A receptor type 2A)
- ADAM15 (ADAM metallopeptidase domain 15)
- ANKRD46 (ankyrin repeat domain 46)
- ARB2A (ARB2 cotranscriptional regulator A)
- ARGLU1 (arginine and glutamate rich 1)
- ARHGAP4 (Rho GTPase activating protein 4)
- BBS1 (Bardet-Biedl syndrome 1)
- BCCIP (BRCA2 and CDKN1A interacting protein)
- CALCOCO1 (calcium binding and coiled-coil domain 1)
- CARHSP1 (calcium regulated heat stable protein 1)
- CBFA2T3 (CBFA2/RUNX1 partner transcriptional co-repressor 3)
- CCNL2 (cyclin L2)
- CENPC (centromere protein C)
- CER1 (cerberus 1, DAN family BMP antagonist)
- CHST4 (carbohydrate sulfotransferase 4)
- CHST5 (carbohydrate sulfotransferase 5)
- CISH (cytokine inducible SH2 containing protein)
- CMTR1 (cap methyltransferase 1)
- COPS7B (COP9 signalosome subunit 7B)
- CRIPT (CXXC repeat containing interactor of PDZ3 domain)
- CRYL1 (crystallin lambda 1)
- CTDP1 (CTD phosphatase 1)
- DCTN6 (dynactin subunit 6)
- DCUN1D2 (defective in cullin neddylation 1 domain containing 2)
- DDB1 (damage specific DNA binding protein 1)
- DDX46 (DEAD-box helicase 46)
- DECR2 (2,4-dienoyl-CoA reductase 2)
- DHX8 (DEAH-box helicase 8)
- DNAJA4 (DnaJ heat shock protein family (Hsp40) member A4)
- DOK2 (docking protein 2)
- EAPP (E2F associated phosphoprotein)
- ELSPBP1 (epididymal sperm binding protein 1)
- ERO1A (endoplasmic reticulum oxidoreductase 1 alpha)
- EXTL2 (exostosin like glycosyltransferase 2)
- GAA (alpha glucosidase)
- GALNT6 (polypeptide N-acetylgalactosaminyltransferase 6)
- GINS4 (GINS complex subunit 4)
- GRWD1 (glutamate rich WD repeat containing 1)
- GSTA4 (glutathione S-transferase alpha 4)
- GTPBP2 (GTP binding protein 2)
- HLA-DRB1 (major histocompatibility complex, class II, DR beta 1)
- IKZF5 (IKAROS family zinc finger 5)
- IL2RB (interleukin 2 receptor subunit beta)
- INO80D (INO80 complex subunit D)
- INTS9 (integrator complex subunit 9)
- ITGAE (integrin subunit alpha E)
- KCNMB1 (potassium calcium-activated channel subfamily M regulatory beta subunit 1)
- KCNN4 (potassium calcium-activated channel subfamily N member 4)
- KCTD20 (potassium channel tetramerization domain containing 20)
- KDELR1 (KDEL endoplasmic reticulum protein retention receptor 1)
- KDM5C (lysine demethylase 5C)
- KPNA4 (karyopherin subunit alpha 4)
- LBR (lamin B receptor)
- LRPAP1 (LDL receptor related protein associated protein 1)
- LTN1 (listerin E3 ubiquitin protein ligase 1)
- MED15 (mediator complex subunit 15)
- METRN (meteorin, glial cell differentiation regulator)
- MID1IP1 (MID1 interacting protein 1)
- MPP3 (MAGUK p55 scaffold protein 3)
- MRGBP (MRG domain binding protein)
- NOD1 (nucleotide binding oligomerization domain containing 1)
- NOL6 (nucleolar protein 6)
- NR1D2 (nuclear receptor subfamily 1 group D member 2)
- OVGP1 (oviductal glycoprotein 1)
- PARP16 (poly(ADP-ribose) polymerase family member 16)
- PHACTR4 (phosphatase and actin regulator 4)
- PMM2 (phosphomannomutase 2)
- QPRT (quinolinate phosphoribosyltransferase)
- RABL6 (RAB, member RAS oncogene family like 6)
- RBM47 (RNA binding motif protein 47)
- RELB (RELB proto-oncogene, NF-kB subunit)
- RNF113A (ring finger protein 113A)
- RPRD2 (regulation of nuclear pre-mRNA domain containing 2)
- SETD1B (SET domain containing 1B, histone lysine methyltransferase)
- SLC10A1 (solute carrier family 10 member 1)
- SMARCAL1 (SNF2 related chromatin remodeling annealing helicase 1)
- STEAP3 (STEAP3 metalloreductase)
- TAC3 (tachykinin precursor 3)
- TAF5L (TATA-box binding protein associated factor 5 like)
- TBC1D31 (TBC1 domain family member 31)
- TBCCD1 (TBCC domain containing 1)
- TBL3 (transducin beta like 3)
- TOMM22 (translocase of outer mitochondrial membrane 22)
- TRAPPC12 (trafficking protein particle complex subunit 12)
- TSR2 (TSR2 ribosome maturation factor)
- TTC1 (tetratricopeptide repeat domain 1)
- TUBA3C (tubulin alpha 3c)
- UBE2NL (ubiquitin conjugating enzyme E2 N like (gene/pseudogene))
- XPA (XPA, DNA damage recognition and repair factor)
- YIPF1 (Yip1 domain family member 1)
- ZNF408 (zinc finger protein 408)
- ZNRD2 (zinc ribbon domain containing 2)
- ZXDC (ZXD family zinc finger C)
